# BRD-K92186740

Organism: Homo sapiens
Source: Harmonizome dataset LINCS L1000 CMAP Chemical Perturbation Consensus Signatures
Set type: small molecule perturbation
Association: gene-small molecule associations by differential expression of gene following small molecule perturbation
Measurement: gene expression by L1000 assay

Increased expression (38):
- GLO1 (glyoxalase I)
- ZNF266 (zinc finger protein 266)
- RALGAPA1 (Ral GTPase activating protein catalytic subunit alpha 1)
- EFNA1 (ephrin A1)
- PIGN (phosphatidylinositol glycan anchor biosynthesis class N)
- LEMD3 (LEM domain containing 3)
- SDHAP1 (SDHA pseudogene 1)
- CDC45 (cell division cycle 45)
- SFRP5 (secreted frizzled related protein 5)
- SYNRG (synergin gamma)
- POU4F1 (POU class 4 homeobox 1)
- CD6 (CD6 molecule)
- ARHGAP19 (Rho GTPase activating protein 19)
- PLK4 (polo like kinase 4)
- RAB40A (RAB40A, member RAS oncogene family)
- ISOC1 (isochorismatase domain containing 1)
- ROCK1 (Rho associated coiled-coil containing protein kinase 1)
- SPATA2 (spermatogenesis associated 2)
- ANXA13 (annexin A13)
- IP6K2 (inositol hexakisphosphate kinase 2)
- NDUFB8 (NADH:ubiquinone oxidoreductase subunit B8)
- TDG (thymine DNA glycosylase)
- CRBN (cereblon)
- ZNF84 (zinc finger protein 84)
- ZNF672 (zinc finger protein 672)
- HPGD (15-hydroxyprostaglandin dehydrogenase)
- SDHA (succinate dehydrogenase complex flavoprotein subunit A)
- KIF17 (kinesin family member 17)
- TOM1L1 (target of myb1 like 1 membrane trafficking protein)
- WDR33 (WD repeat domain 33)
- CHD1L (chromodomain helicase DNA binding protein 1 like)
- ZNF350 (zinc finger protein 350)
- DPY19L1 (dpy-19 like C-mannosyltransferase 1)
- PNN (pinin, desmosome associated protein)
- MYO1A (myosin IA)
- SNRK (SNF related kinase)
- SKA1 (spindle and kinetochore associated complex subunit 1)
- NKTR (natural killer cell triggering receptor)

Decreased expression (25):
MT2A, IFITM3, CASQ1, AKAP12, ADAM10, RHOBTB1, POLR2I, MT1X, DPF3, MT1E, PIP, FHIT, SH2B2, FHL3, IKBKE, RFTN1, VEGFB, TIMP1, TRIM16, MAP3K7CL, DEAF1, AKIP1, CRK, SGK1, FABP4
